Organism: Homo sapiens
Source: CM4AI KOLF21J CRISPRi Gene Perturbation Atlas, Harmonizome

Up-regulated genes (182):
ACE2, ACER1, ACSM3, ADAT3, AFF2, AGT, APLNR, APOL1, ARHGAP20, ARID3C, ARL14EPL, ASB10, ATF6B, ATP2A1, BATF, BBOF1, BORCS7, BTLA, BTNL8, C11orf96, C1orf87, CARD6, CBX3, CCDC158, CCL27,
CD80, CDK20, CFAP61, CFHR4, CHD2, CHRM4, CLDN2, CMTM5, COL6A6, COX6C, COX8C, COXFA4L3, CRYGB, CSF3R, CYP26B1, CYP26C1, DAO, DCT, DEGS2, DELE1, DMTN, DNAJB13, DNAJB8, DNAJC6, EDDM3A,
EID2, EIF2B1, EIF2S3B, ELOVL2, EMX2, ENHO, ENY2, FAM90A1, FAM90A26, FGD2, FIBIN, FMO1, FOXC1, GARIN1A, GFAP, GIPR, GLOD5, GLUD2, GMFG, GPI, GPR75, GRM2, GSTT2B, GUCY2D, HBQ1,
HCRTR1, HCST, IBSP, IL22RA1, IL33, IL5RA, INSRR, ISL2, KATNAL1, KRT15, KRT81, LCN1, LHX2, LRRC43, LRRC70, LRRC71, LTB, LY6S, MAGEH1, MBD3L3, MGAT4D, MLC1, MPPED2, MRPL38, MT3,
MYL4, NKX6-2, NPBWR1, NRL, NT5DC4, NVL, NYAP2, OAS2, OR2AG2, OR51I2, OR56B2, OTP, PALS1, PAPOLB, PAX6, PGAM4, PGK1, PIWIL1, PLA2G4D, PLAAT2, POLR2L, PPP1R37, PRDX1, PREB, PRELP,
PRR18, PSORS1C1, PSORS1C2, PTRH2, RAD9B, RARRES1, REELD1, RFPL1, RNF227, RPL10, RPL17, RPS18, RPS29, RPS5, RWDD1, SBSN, SFTPD, SH3RF3, SHE, SLC1A2, SLC22A1, SLC25A41, SLC31A2, SLC6A17, SLCO2B1,
SNX12, SOWAHB, SPACDR, SPDYE2B, SPMIP1, STRIT1, STXBP2, TAS1R2, TBC1D15, TBC1D28, TECPR1, TEX48, TFEC, TMEM213, TMEM275, TMEM37, TMEM86B, TMOD3, TMT1A, TNFRSF19, TPI1, TRIM42, TRIM55, TTF2, UBA7,
UROC1, VDAC2, VXN, YTHDF3, ZAP70, ZC3H12D, ZNF436

Silenced gene: CHCHD5
